Gene set: CPC009 HCC515 6H-phenelzine sulfate-10.0
Species: Homo sapiens
Database: Enrichr library LINCS L1000 Chem Pert
Set type: genes differentially expressed after treatment with a drug or compound
Resource: https://clue.io/

Up-regulated or higher (42):
- ACRV1 (acrosomal vesicle protein 1)
- AMDHD2 (amidohydrolase domain containing 2)
- APBA1 (amyloid beta precursor protein binding family A member 1)
- ASCC3 (activating signal cointegrator 1 complex subunit 3)
- ATF4 (activating transcription factor 4)
- ATP5PO (ATP synthase peripheral stalk subunit OSCP)
- ATP6V0C (ATPase H+ transporting V0 subunit c)
- AURKAIP1 (aurora kinase A interacting protein 1)
- BABAM2 (BRISC and BRCA1 A complex member 2)
- C2 (complement C2)
- C6orf62 (chromosome 6 open reading frame 62)
- CA5BP1 (carbonic anhydrase 5B pseudogene 1)
- CDK19 (cyclin dependent kinase 19)
- CDKN2A (cyclin dependent kinase inhibitor 2A)
- CEP85 (centrosomal protein 85)
- CHI3L1 (chitinase 3 like 1)
- CLDN15 (claudin 15)
- CYP51A1 (cytochrome P450 family 51 subfamily A member 1)
- DDR1 (discoidin domain receptor tyrosine kinase 1)
- DKFZP434A062 (uncharacterized LOC26102)
- EPB41L1 (erythrocyte membrane protein band 4.1 like 1)
- EPB41L2 (erythrocyte membrane protein band 4.1 like 2)
- EVA1B (eva-1 homolog B)
- FGA (fibrinogen alpha chain)
- FGFR1 (fibroblast growth factor receptor 1)
- FMO2 (flavin containing dimethylaniline monoxygenase 2)
- GAPDH (glyceraldehyde-3-phosphate dehydrogenase)
- GSDME (gasdermin E)
- HMG20B (high mobility group 20B)
- IGF2R (insulin like growth factor 2 receptor)
- KCNJ5 (potassium inwardly rectifying channel subfamily J member 5)
- KCNMA1 (potassium calcium-activated channel subfamily M alpha 1)
- KLHL21 (kelch like family member 21)
- OPLAH (5-oxoprolinase, ATP-hydrolysing)
- PAIP1 (poly(A) binding protein interacting protein 1)
- PIN1P1 (peptidylprolyl cis/trans isomerase, NIMA-interacting 1 pseudogene 1)
- SRCAP (Snf2 related CREBBP activator protein)
- ST6GAL1 (ST6 beta-galactoside alpha-2,6-sialyltransferase 1)
- TBXA2R (thromboxane A2 receptor)
- TGFB3 (transforming growth factor beta 3)
- TRIB1 (tribbles pseudokinase 1)
- ZNF329 (zinc finger protein 329)

Down-regulated or lower (38):
EHBP1 YRDC ANKRD12 KRT5 LHX1 CTDP1 ARHGAP25 ZNF83 TAPBPL EP300 HMOX1 RFC5 ACSF2 COIL ERBIN TBPL1 PTPRJ ATP2B3 INHBA CD81 DICER1 DCAF11 PPIA CLN3 PTPN21
DDR2 ADAM17 TP53BP1 CXCL9 FAM30A SLC25A13 CCL18 HLTF PPAN CDKN1B NUDT7 ZSCAN32 ANKRD26
